Organism: Homo sapiens
Source: Enrichr library LINCS L1000 Chem Pert
Set type: genes differentially expressed after treatment with a drug or compound
Resource: https://clue.io/

Up-regulated or higher (57):
- HCK (HCK proto-oncogene, Src family tyrosine kinase)
- DUT (deoxyuridine triphosphatase)
- CACNA1C (calcium voltage-gated channel subunit alpha1 C)
- RAD50 (RAD50 double strand break repair protein)
- PPP2R5D (protein phosphatase 2 regulatory subunit B'delta)
- CRIPT (CXXC repeat containing interactor of PDZ3 domain)
- BAHCC1 (BAH domain and coiled-coil containing 1)
- HCFC2 (host cell factor C2)
- ELK3 (ETS transcription factor ELK3)
- ALDH6A1 (aldehyde dehydrogenase 6 family member A1)
- CDC45 (cell division cycle 45)
- ACKR4 (atypical chemokine receptor 4)
- DNPH1 (2'-deoxynucleoside 5'-phosphate N-hydrolase 1)
- ARID5B (AT-rich interaction domain 5B)
- RPA1 (replication protein A1)
- CASP6 (caspase 6)
- P4HA2 (prolyl 4-hydroxylase subunit alpha 2)
- GTSE1 (G2 and S-phase expressed 1)
- TAF1A (TATA-box binding protein associated factor, RNA polymerase I subunit A)
- HLA-DMA (major histocompatibility complex, class II, DM alpha)
- ACOX3 (acyl-CoA oxidase 3, pristanoyl)
- EAF2 (ELL associated factor 2)
- WASHC3 (WASH complex subunit 3)
- ANKRD10 (ankyrin repeat domain 10)
- KAT6A (lysine acetyltransferase 6A)
- ATP2C1 (ATPase secretory pathway Ca2+ transporting 1)
- COL5A3 (collagen type V alpha 3 chain)
- KCNK1 (potassium two pore domain channel subfamily K member 1)
- TOR1AIP1 (torsin 1A interacting protein 1)
- ATP5MJ (ATP synthase membrane subunit j)
- AGK (acylglycerol kinase)
- RPAP1 (RNA polymerase II associated protein 1)
- BTBD3 (BTB domain containing 3)
- CCND2 (cyclin D2)
- CNOT6 (CCR4-NOT transcription complex subunit 6)
- AHCYL2 (adenosylhomocysteinase like 2)
- OXA1L (OXA1L mitochondrial inner membrane insertase)
- CPLX2 (complexin 2)
- DUSP22 (dual specificity phosphatase 22)
- CENPF (centromere protein F)
- CHKA (choline kinase alpha)
- IGFBP2 (insulin like growth factor binding protein 2)
- PLCB3 (phospholipase C beta 3)
- KNOP1 (lysine rich nucleolar protein 1)
- DPY19L2P2 (DPY19L2 pseudogene 2)
- PRR15L (proline rich 15 like)
- IGFBP1 (insulin like growth factor binding protein 1)
- CACTIN (cactin, spliceosome C complex subunit)
- NOP14-AS1 (NOP14 antisense RNA 1)
- PTGDR (prostaglandin D2 receptor)
- AAGAB (alpha and gamma adaptin binding protein)
- BCL7C (BAF chromatin remodeling complex subunit BCL7C)
- ADGRE5 (adhesion G protein-coupled receptor E5)
- NEU2 (neuraminidase 2)
- HLA-DRA (major histocompatibility complex, class II, DR alpha)
- ICOS (inducible T cell costimulator)
- CDH2 (cadherin 2)

Down-regulated or lower (29):
- ADGRL4 (adhesion G protein-coupled receptor L4)
- APBA1 (amyloid beta precursor protein binding family A member 1)
- APEH (acylaminoacyl-peptide hydrolase)
- ATG4A (autophagy related 4A cysteine peptidase)
- CALCRL (calcitonin receptor like receptor)
- CCNK (cyclin K)
- CD40 (CD40 molecule)
- CGGBP1 (CGG triplet repeat binding protein 1)
- CHD9 (chromodomain helicase DNA binding protein 9)
- CNOT4 (CCR4-NOT transcription complex subunit 4)
- DCAKD (dephospho-CoA kinase domain containing)
- DDX18 (DEAD-box helicase 18)
- GABRG2 (gamma-aminobutyric acid type A receptor subunit gamma2)
- GPX1 (glutathione peroxidase 1)
- IMPDH1 (inosine monophosphate dehydrogenase 1)
- KIR3DL1 (killer cell immunoglobulin like receptor, three Ig domains and long cytoplasmic tail 1)
- LRP10 (LDL receptor related protein 10)
- MOG (myelin oligodendrocyte glycoprotein)
- NGRN (neugrin, neurite outgrowth associated)
- NRAS (NRAS proto-oncogene, GTPase)
- NRG1 (neuregulin 1)
- OTUB1 (OTU deubiquitinase, ubiquitin aldehyde binding 1)
- PLEKHH3 (pleckstrin homology, MyTH4 and FERM domain containing H3)
- PRR5 (proline rich 5)
- SNHG20 (small nucleolar RNA host gene 20)
- STAT5B (signal transducer and activator of transcription 5B)
- TERF2IP (TERF2 interacting protein)
- TGFBR2 (transforming growth factor beta receptor 2)
- ZNF821 (zinc finger protein 821)

Gene set: CPC013 VCAP 6H-BRD-U82589721-10.0
